Gene set: ZM 241385
Species: Homo sapiens
Database: Harmonizome dataset DeepCoverMOA Drug Mechanisms of Action
Link: https://pubchem.ncbi.nlm.nih.gov/compound/176407
Set type: drug perturbation
Association: gene-small molecule associations by differential expression of gene following small molecule perturbation
Measurement: protein expression by mass spectrometry

High expression (100):
- SCD (stearoyl-CoA desaturase)
- MFAP3L (microfibril associated protein 3 like)
- ADIPOR1 (adiponectin receptor 1)
- PCSK9 (proprotein convertase subtilisin/kexin type 9)
- F2RL1 (F2R like trypsin receptor 1)
- CYBA (cytochrome b-245 alpha chain)
- AZGP1 (alpha-2-glycoprotein 1, zinc-binding)
- UQCRH (ubiquinol-cytochrome c reductase hinge protein)
- ANGPTL4 (angiopoietin like 4)
- BHLHA15 (basic helix-loop-helix family member a15)
- FAM171B (family with sequence similarity 171 member B)
- ZMYND19 (zinc finger MYND-type containing 19)
- CAMTA2 (calmodulin binding transcription activator 2)
- KANK3 (KN motif and ankyrin repeat domains 3)
- HACE1 (HECT domain and ankyrin repeat containing E3 ubiquitin protein ligase 1)
- CD151 (CD151 molecule (Raph blood group))
- DKK1 (dickkopf Wnt signaling pathway inhibitor 1)
- AASDH (aminoadipate-semialdehyde dehydrogenase)
- ADPRH (ADP-ribosylarginine hydrolase)
- TOMM5 (translocase of outer mitochondrial membrane 5)
- SP100 (SP100 nuclear body protein)
- ENPP5 (ectonucleotide pyrophosphatase/phosphodiesterase family member 5)
- PFKFB4 (6-phosphofructo-2-kinase/fructose-2,6-biphosphatase 4)
- H1-0 (H1.0 linker histone)
- IFIT1 (interferon induced protein with tetratricopeptide repeats 1)
- ABHD13 (abhydrolase domain containing 13)
- ZNF740 (zinc finger protein 740)
- ZNF100 (zinc finger protein 100)
- KLHDC8B (kelch domain containing 8B)
- OTUD7A (OTU deubiquitinase 7A)
- KIAA1210 (KIAA1210)
- C1orf50 (chromosome 1 open reading frame 50)
- ELF3 (E74 like ETS transcription factor 3)
- H1-4 (H1.4 linker histone, cluster member)
- MIGA2 (mitoguardin 2)
- CASP10 (caspase 10)
- RPS27A (ribosomal protein S27a)
- TMEM40 (transmembrane protein 40)
- CIAO2B (cytosolic iron-sulfur assembly component 2B)
- TMEM177 (transmembrane protein 177)
- MRPS24 (mitochondrial ribosomal protein S24)
- SNAP91 (synaptosome associated protein 91)
- TOP1MT (DNA topoisomerase I mitochondrial)
- NDUFAB1 (NADH:ubiquinone oxidoreductase subunit AB1)
- IER3IP1 (immediate early response 3 interacting protein 1)
- SEC14L1 (SEC14 like lipid binding 1)
- ALDOC (aldolase, fructose-bisphosphate C)
- H1-2 (H1.2 linker histone, cluster member)
- RPL26 (ribosomal protein L26)
- SLC29A2 (solute carrier family 29 member 2)
- GPR161 (G protein-coupled receptor 161)
- MVK (mevalonate kinase)
- TAF10 (TATA-box binding protein associated factor 10)
- PTPRD (protein tyrosine phosphatase receptor type D)
- AGPAT4 (1-acylglycerol-3-phosphate O-acyltransferase 4)
- PHF1 (PHD finger protein 1)
- ZNF395 (zinc finger protein 395)
- AREG (amphiregulin)
- RPL37 (ribosomal protein L37)
- ZNF268 (zinc finger protein 268)
- FADS1 (fatty acid desaturase 1)
- H1-5 (H1.5 linker histone, cluster member)
- PRXL2C (peroxiredoxin like 2C)
- TSPAN31 (tetraspanin 31)
- HPSE (heparanase)
- TMEM126A (transmembrane protein 126A)
- TIMCC (TIM double twin CX3C motif chaperone)
- PLOD2 (procollagen-lysine,2-oxoglutarate 5-dioxygenase 2)
- STX3 (syntaxin 3)
- NR4A1 (nuclear receptor subfamily 4 group A member 1)
- PDK1 (pyruvate dehydrogenase kinase 1)
- CLCN6 (Cl-/H+ antiporter 6)
- FZD2 (frizzled class receptor 2)
- MARCKS (myristoylated alanine rich protein kinase C substrate)
- DPP4 (dipeptidyl peptidase 4)
- PRR5 (proline rich 5)
- PARP16 (poly(ADP-ribose) polymerase family member 16)
- ZNF555 (zinc finger protein 555)
- LPIN1 (lipin 1)
- ZDHHC3 (zDHHC palmitoyltransferase 3)
- F8 (coagulation factor VIII)
- H1-3 (H1.3 linker histone, cluster member)
- TSPAN14 (tetraspanin 14)
- XTBD1 (XRN2 binding domain containing 1)
- CNTLN (centlein)
- MIEN1 (migration and invasion enhancer 1)
- TFDP2 (transcription factor Dp-2)
- IFITM3 (interferon induced transmembrane protein 3)
- NDUFA6 (NADH:ubiquinone oxidoreductase subunit A6)
- IDI1 (isopentenyl-diphosphate delta isomerase 1)
- PRRX2 (paired related homeobox 2)
- S100A2 (S100 calcium binding protein A2)
- NOVA2 (NOVA alternative splicing regulator 2)
- EYS (EGF-like photoreceptor maintenance factor)
- ATP8B3 (ATPase phospholipid transporting 8B3)
- RETSAT (retinol saturase)
- GPRC5B (G protein-coupled receptor class C group 5 member B)
- CTNND2 (catenin delta 2)
- PTRHD1 (peptidyl-tRNA hydrolase domain containing 1)
- MBTPS1 (membrane bound transcription factor peptidase, site 1)

Low expression (99):
UNC93B1 TTLL4 ACTBL2 HSP90AB4P SLC30A5 COL17A1 TRPM7 HSP90AB3P USP27X LCORL LOXL2 HMGCR ABHD3 PLEKHN1 COL1A1 BCL2L12 MIPOL1 SS18L1 TFAP4 CROCC2 MTUS2 SYNE4 ZBTB38 GUCD1 TMC5
C6orf47 FKBPL TNFRSF1A MCL1 SEZ6L2 SAYSD1 BCAM PLIN2 CAB39L TCTN2 PMS2 FOSL1 SPPL2A EMC10 CYB5D2 CASTOR2 COX19 GLT8D1 SERPINI1 GRAMD2B CREG1 GTF2A1 APOE RNASE4 LAMA3
ADAMTS14 FBXL2 CCDC158 MYO15A UGCG LASP1 GPAM TGFB1I1 FITM2 MARK4 ADCK1 ANKRD10 DUOX1 NPTXR MED4 TXNDC15 NAA38 ZNF410 ARSD PIGX POP5 WTAP TMX2 TNIP2 STX1A
THSD4 TSKU MT2A NPDC1 TPM2 CCDC91 MAGEE1 C6orf141 TREX1 MFN1 SPIRE1 SUPT7L CRELD2 MISO1 PRMT6 MYADM BAG3 VSIG10 CKM BBS2 FUBP1 DEGS1 GNAI3 SLC4A11
